Organism: Homo sapiens
Source: Harmonizome dataset Tahoe Therapeutics Tahoe 100M Perturbation Atlas
Set type: drug perturbation
Association: gene-drug perturbation associations by differential expression of gene following drug perturbation
Measurement: gene expression by RNA-seq

Increased expression (100):
NKD1, EZR, NAV2, EEF2, CDH13, SLC2A1, DCBLD2, MYH9, MACF1, ITGA6, VCL, DST, DSPP, PLEC, HUWE1, PPFIBP1, AKAP12, HSP90AB1, PTPRN2, SLC2A3, ROBO2, HSPA8, MAML2, HNRNPA2B1, SPTBN1,
ETNK1, ITPRID2, ASPH, LMO7, RPL3, VMP1, FLNA, EEF1A1, SPATA13, MGAT5, NFAT5, ATXN1, SLC5A3, KRT18, TPM3, INTS6, HNRNPU, FLNB, TNIK, RACK1, HDAC4, ESYT2, LRBA, CANX, SFPQ,
OGT, SF3B1, CTNNA1, IGFBP3, USP9X, DYNC1H1, SPTAN1, ANLN, CSNK1A1, ERRFI1, CEMIP, PCBP2, SEPTIN9, BIRC6, HIVEP2, AHNAK, AGAP1, ANO1, PHLDA1, ACTN1, EIF4G1, FNDC3B, CDK6, EIF4G2, ASAP2,
MYOF, MSI2, GMDS, DDX3X, PABPC1, RBM26, PPP1R15A, ECT2, PROX1, HNRNPC, AFDN, LPP, TBC1D8, EIF4B, SDK1, MED13, PRKAR1A, ANXA3, KIZ, CTBP2, FMNL2, ARHGAP32, EXOC4, PDLIM5, DNAJC5

Decreased expression (100):
GAPDH, TMSB10, RPS6, RPL35A, TPT1, RPLP1, RPS19, RPLP2, PTMA, MT2A, RPS24, RPS3, RPL26, RPS8, RPL12, RPS13, RPL23, RPL37A, RPL31, RPS23, RPL32, RPL11, RPS21, RPL9, RPL19,
RPS27A, HSP90AA1, RPS12, RPL36A, ACTG1, VIM, RPL28, RPS29, RPL5, RPLP0, RPL36, RPS25, RPL34, RPL37, RPL38, RPS16, RPL7A, RPS11, FTL, RPS5, RPS14, RPL35, RPS15, EIF1, RPL27A,
RPL13A, RPL18, RPS17, H3-3B, RPS20, RPL8, S100A9, RPS10, HMGB1, RPL7, YWHAB, SLC25A5, RPS4X, RPS27, EGR1, MYL12B, NAP1L1, RPL30, SOX4, HMGA1, RPL10A, RPL27, IER3, CHCHD2, EIF5B,
KHDRBS1, UQCRB, S100A6, ATP5F1E, GNAS, SEC61G, MT1X, RPL39, RPL17-C18orf32, ITPR2, TUBA1B, RPL15, PFN1, EIF4A1, SMC4, EIF2S2, S100A10, TXNIP, MYL12A, TUBB4B, NUCKS1, KPNB1, NACA, RPL36AL, UBA52

Set: Citalopram (hydrobromide)_SW480
Citalopram (hydrobromide) perturbation in SW480 cell line (Tahoe Therapeutics)
